Organism: Homo sapiens
Source: Harmonizome dataset Carcinogenome Chemical Perturbation Carcinogenicity Signatures
Set type: small molecule perturbation
Association: gene-small molecule perturbation associations by differential expression of gene following small molecule perturbation
Measurement: gene expression by L1000 assay

Increased expression (31):
NMU, MEST, MLLT11, LCN2, EPHB2, PIH1D1, RFNG, MAP7, AXIN1, MOK, HSPA8, PRR15L, GNAI1, CCNH, KIFBP, LSR, TESK1, RPL39L, LPAR2, KCNK1, POLG2, SHB, TSPAN6, TEX10, DYRK3,
NOSIP, EPHA3, EHF, TIMM17B, TAC4, ETS1

Decreased expression (31):
- CCNB2 (cyclin B2)
- CCDC86 (coiled-coil domain containing 86)
- CDKN1B (cyclin dependent kinase inhibitor 1B)
- ZNF586 (zinc finger protein 586)
- HERPUD1 (homocysteine inducible ER protein with ubiquitin like domain 1)
- ARID5B (AT-rich interaction domain 5B)
- DDX3Y (DEAD-box helicase 3 Y-linked)
- HSD17B11 (hydroxysteroid 17-beta dehydrogenase 11)
- EDEM1 (ER degradation enhancing alpha-mannosidase like protein 1)
- NGRN (neugrin, neurite outgrowth associated)
- PGM1 (phosphoglucomutase 1)
- HEATR1 (HEAT repeat containing 1)
- SNX11 (sorting nexin 11)
- FOS (Fos proto-oncogene, AP-1 transcription factor subunit)
- CPSF4 (cleavage and polyadenylation specific factor 4)
- MVP (major vault protein)
- YTHDF1 (YTH N6-methyladenosine RNA binding protein F1)
- DPH2 (diphthamide biosynthesis 2)
- CAB39 (calcium binding protein 39)
- ID2 (inhibitor of DNA binding 2)
- FBXL12 (F-box and leucine rich repeat protein 12)
- SPAG7 (sperm associated antigen 7)
- SPAG4 (sperm associated antigen 4)
- PRKCD (protein kinase C delta)
- TLR4 (toll like receptor 4)
- FHL2 (four and a half LIM domains 2)
- LIMS2 (LIM zinc finger domain containing 2)
- CD151 (CD151 molecule (Raph blood group))
- RASA4B (RAS p21 protein activator 4B)
- REV1 (REV1 DNA directed polymerase)
- PIGZ (phosphatidylinositol glycan anchor biosynthesis class Z (Gwada blood group))

Gene list: CRCGN010_HEPG2_24H:E09
o,o-dimethyl s-[2-(methylamino)-2-oxoethyl] dithiophosphate 5.15 um perturbation at 24 h in HEPG2 (Carcinogenome)
